Organism: Homo sapiens
Source: Enrichr library LINCS L1000 Chem Pert Consensus Sigs
Set type: genes differentially expressed after treatment with a drug or compound
Resource: https://maayanlab.cloud/sigcom-lincs/#/Download

Up-regulated or higher (249):
AADAC ABCC4 ACADM ADAMTS1 AGA AIDA AKAP12 AKAP7 ALDH1A2 ALDOB ANPEP APOBEC3G AQP3 ARL5A ARMC1 ATF5 ATXN1 BBOX1 BCHE BCL11B BHLHE41 BMI1 BMPR1A BST2 C2CD5
CALML4 CAMK2N1 CCNA2 CCNB2 CD2 CD200 CD3E CD3G CD44 CDC45 CDH2 CDH6 CEP55 CMTM6 CNOT4 CNPY3 COL4A5 COL4A6 COLEC12 CPM CPS1 CTSV CXCL14 CYP3A5 DDX60
DEFB1 DLGAP5 DLK1 DNAJA3 DOCK10 DYNLRB1 EPN2 ESR1 ETNK1 EXTL2 F13A1 FARP1 FBP1 FBXO21 FBXO3 FEZ2 FGF13 FGFR3 FH FOXF1 FRG1 GATA3 GHR GINS2 GLIPR1
GNAQ GNG11 GNG12 GNLY GRAMD1C GRIA2 GSTA4 GZMA HERC5 HERC6 HMG20B HMMR HOPX HOXB2 HOXB7 HOXC10 HOXC6 ID4 IFI16 IFI44 IFI44L IFIT1 IGFBP2 IGFBP5 IKZF1
IL17RB IL2RB IL6ST ISG15 ITGAL ITM2A ITPRID2 JAM3 JCHAIN JMJD6 JPT1 KAT2B KCNK3 KIF18B KIF20A KLHL9 KLK5 KLRK1 KMO KRAS KRT10 LANCL1 LAPTM4B LDB2 LIN28A
LPAR6 LY6E LYPD1 MAGEA1 MAGEA12 MAGEA3 MAGEA6 MAGEB2 MANSC1 MDFIC MEIS1 MEIS2 MELK METTL9 MICU2 MRTFB MSLN MUC16 MX1 MXRA7 MYBL1 MYOF NANOG NDFIP1 NDN
NEK7 NETO2 NID1 NINL NOL11 NPTX1 NPY NPY1R NRGN NTS NUDT11 NUP85 OAS1 OGFOD3 PALM PBLD PBX1 PCK1 PDE2A PDGFC PDLIM2 PDZK1IP1 PLAGL1 PLCB1 PLCL1
PLEKHA5 PLK1 POLE2 PON2 PRAME PRKACB PRKCA PRSS21 PSIP1 PSMD10 PTPRN2 PTPRZ1 PUF60 QPCT RAB25 RAB2A RAB40B RBM34 RBMX RBP1 RBPMS RCBTB2 RESF1 RPS4Y1 RRS1
RTN2 RTP4 SAMSN1 SCN3A SERPINA1 SERPINB6 SERPINE2 SFRP1 SGCB SLC25A14 SLC25A24 SLC47A1 SLC4A4 SMC2 SNX10 SORBS3 SOX17 SP3 SPON1 SSBP2 SSBP3 ST6GALNAC5 STAG2 STK32B TASOR
TCF12 TFPI2 TGFBI TK1 TLE4 TLR4 TM4SF1 TMEM100 TMOD1 TMSB15A TMT1A TNFSF10 TOP2A TSPAN7 TWF1 TXNDC15 TXNDC9 ULK2 UNC50 VBP1 VCAN WNT5A XAF1 ZNF586

Down-regulated or lower (241):
AACS, ABLIM1, ACKR1, ACLY, ACTA2, AGR2, AHNAK2, ALDH6A1, ALDOA, AMDHD2, ANGPTL2, AP1S2, APBB2, APOD, AREG, AREL1, ARHGAP32, ASNS, ATF3, ATF4, ATP1A2, AUP1, AVIL, BIK, BTG1,
CALCA, CAST, CCN2, CCN5, CCNB1, CD163, CDC42SE1, CEBPB, CEMIP, CEMIP2, CHAC1, CHI3L1, CHKA, CHPT1, CIB1, CLCN4, CPA3, CPE, CRABP1, CRISP3, CRISPLD2, CRK, CSDE1, CSF1, CST6,
CSTA, CTNNB1, CTNND1, CTSK, CTSZ, CXCL9, CYB5R1, DBNDD1, DDIT4, DENND1A, DHCR7, DHDDS, DHRS3, DKK1, DLD, E2F5, EEF1A2, EIF5, ENPP1, EPB41L4B, EXPH5, F3, FABP4, FADS1, FADS2,
FADS3, FBXL18, FCGBP, FMO2, FOXO3, FTH1, G6PD, GBP2, GFPT2, GLUL, GM2A, GMDS, GRN, HBS1L, HK2, HLA-DQA1, HMOX1, HPCAL1, HPS4, HSPA6, IFNGR1, IFRD1, IGLL1, IL1R1, INHBB,
INSM1, ITGB2, JAG1, KIF1A, KIT, KLHL24, KRT81, LAMB1, LAPTM5, LBP, LCP1, LEFTY1, LITAF, LPIN1, LSS, LTB, LTBP2, MAN2B1, MAP1LC3B, MAP3K9, MAP7, MARCKSL1, MATN2, MBD2, MBP,
MCCC1, ME3, MFAP5, MKNK2, MLPH, MLXIP, MMP7, MPO, MSMO1, MSX1, MTUS1, MUC5B, MYO1B, MYO5C, NADSYN1, NAV2, NDRG1, NDUFS8, NEBL, NEUROD1, NGRN, NOTCH1, NOTCH2NLA, NPC1, NR4A2,
NUPR1, OLFML2A, OLFML2B, OSR2, OXA1L, PABPC3, PABPC4, PCSK1N, PCYOX1, PDCD4, PDGFRL, PDZD8, PHLDA2, PLA2G2A, PLXNA1, PLXNB2, PPP1CB, PRDX2, RARRES1, RBBP5, RBM8A, RELB, REPIN1, RGCC, RHOBTB3,
RIN3, RIOK3, RNASET2, RND3, RNF10, RNF103, RPS6KA2, RRAGD, RRP8, RTN3, SAMD4A, SAR1A, SAT1, SCD, SELE, SERPINB1, SERPINF1, SFRP4, SH3BGRL3, SIK1, SLC17A5, SLC2A5, SLC7A1, SLC7A11, SLC7A5,
SLIT3, SNX7, SOD2, SPARCL1, SPTBN1, SQSTM1, SRC, SRSF6, STEAP3, STT3A, SUPV3L1, SUSD6, TAGLN, TBC1D16, TCIRG1, TENT5A, TES, TEX261, TFRC, THBD, THEMIS2, TPCN1, TPP1, TSC22D3, TSPAN31,
TTC39A, TUBB2B, UBE4A, UBQLN2, UBXN7, UCP2, VAMP8, VPS28, VWF, WDR7, YTHDF1, ZDHHC7, ZFP36L2, ZNF165, ZNF331, ZNF395

Gene list: Proxymetacaine
